Organism: Homo sapiens
Source: Enrichr library RNAseq Automatic GEO Signatures Human
Set type: genes differentially expressed between conditions of a GEO RNA-seq study

Up-regulated or higher (250):
PAPLN, ALDH3A1, SQSTM1, CES3, ANK1, NALF2, MCRIP2P1, SEMA6D, NOVA1, CNOT10, TRABD2B, SRPK3, APOBEC3G, KLK11, GPR162, CACNG7, NIM1K, ACSS3, TEX10, CSF3, REP15, CEBPD, FAM78A, KLK10, TRMT5,
COL27A1, GEMIN4, OR56A5, NTSR1, IL13RA2, LSG1, HHIP, TSPAN8, KIF7, NOP14, DPF3, RPE65, ZNF469, HPS6, ADAMTS13, STIM2, TNK1, TMEM158, MSI1, METTL25, CLUHP3, HAPLN1, SPARC, BCAN, OLFM2,
CBS, MUC2, TMEM86A, HEMK2, FAM110C, IL24, SERPINF1, CSPG4, ADAM33, ADCYAP1, CABLES1, TCN1, SFPQ, AL589743.1, FAM133A, PCSK9, CXCL3, PRKD1, POP1, FZD8, KMO, EFNB3, NOS1, CEACAM6, NXF3,
TBX2, VHL, ZSCAN18, NCOA5, AC097374.2, TNFAIP6, IL23A, PTPN5, TOE1, TMEM200C, SOX8, DIO3, ACVRL1, GALNT13, RNF207, ZBTB47, PALMD, SERPINB8, SLC4A5, CP, PDPN, RP1, EME2, CACNA1H, RPSAP5,
TOMM20L, TPCN2, NTRK1, ZNF79, ZNF589, FCGBP, C6orf141, ID3, DIRAS1, CYP7B1, DHX37, GPR153, CHD5, CEBPA, CCRL2, TP63, GRAMD1B, TSPYL3, KIF26A, CCDC162P, CCDC40, COL17A1, ESR2, NICN1, BMP2,
FAM131B, FOXD4, CIDEC, TRPV1, NSUN5P1, MRC2, GRIP2, EN1, TMEM201, LGI2, INTS5, PPP1R1B, GRK4, NTF4, ONECUT3, GBGT1, SHC2, CLDN14, SERPIND1, C1S, MLC1, TNS4, ATG16L2, FOXL1, RP11-396M11.1,
SEMA6C, BMP6, TPRG1, AADACP1, JAM2, LINC00680, CHRM3, RBP4, ZNF503, COL8A2, GBX2, DRC11, TRMT10C, SREBF1, SMOC1, SOBP, IL17RA, MUC5B, TMEM63A, C12orf56, TUBB4A, QRICH2, MAGEA6, UBE2QL1, TNFRSF1B,
PDE10A, ENG, DHRS2, SETMAR, PRRX2, BCL11B, GALNT14, FBXO10, ASPNAT, UTP14A, SIDT1, EPB41L3, CCDC141, EHD2, FER1L4, RGS2, TRIM31, DOK3, ACTRT3, COG2, AARD, ZFHX2, IL33R, MSMP, L3HYPDH,
COLGALT2, FZD4, MAT2A, YAE1, PDE3A, MTMR9LP, SLC14A1, RGS11, MAGEA3, NRG2, FAM43A, MOCS3, TWIST2, PDGFRA, BRSK2, ADRA1D, CCL20, DHRS9, TSPEAR, CAPN8, LBHD1, CAMK2B, CXCL2, DDX28, BGN,
CEACAM5, KCTD14, NPR2, POLR1G, ANXA10, ABCA8, IFITM1, MYH3, PLCD4, P2RY2, CTNS, NPTX1, EFNB1, ARL14, RP11-949J7.8, GKN2, LIAT1, GABRA3, TWNK, RRS1, KRT13, HEY1, POPDC2, SIRPA, GDF15

Down-regulated or lower (250):
NGFR, MMP2, TSPAN18, SAA2, SERPING1, AFAP1L2, LARGE1, ICAM5, L3MBTL4, HERPUD1, PDK3, JPH2, KRTAP2-3, GIMAP2, MAP1LC3B, MSMO1, PRR5L, THBD, TP53I11, SSX1, SCN4B, TMEM71, BMP5, DNAJB5, TTC9,
CCBE1, STS, KRTAP1-5, FBXO43, ATF3, NRG4, ARHGAP33, OLFML3, PPP1R14C, DYSF, TBX19, HSPA5, CCL22, HLA-DQB1, CCDC198, RP11-47G11.2, TREM1, L1CAM, FAM234B, TNFAIP2, SCG5, BTG3, UPK2, NOS2, LITAF,
HLA-DPA1, PDIA5, CPVL, MGLL, PCED1B, KRT5, LPCAT2, H2BC21, GALNS, SMIM3, PRR15L, ZMAT4, ABHD4, ANO3, RP11-298A10.2, VANGL2, CD44, C3, AOAH, CYB5A, TBC1D2, MYH16, ALOX5, FRY, AC004231.7,
CTSE, CAMK4, CSF1R, FBLN5, RIMS3, GALNT9, MATN2, SLC26A9, TMPRSS13, AC073410.1, THBS2, OLR1, FMNL1, SLCO2A1, CD74, ZBTB7C, GABARAPL1, RP11-540D14.8, RASGEF1B, STYK1, NDRG1, NKD1, GRB14, CASZ1, PTAFR,
GCNT1, SYNGR3, KLK7, CTSS, PLK2, CADM1, GNG10, LEMD1, PRTFDC1, GLB1L2, FBXO32, ABAT, DUSP14, ANXA8L1, KCNK5, TLR5, TMBIM6, SPAG17, PAK6, EYA2, KRT23, INHBB, NEURL1B, IL1A, STRA6,
RP11-404P21.8, UBE2F-SCLY, ZCRB1, APBA1, SFMBT2, YPEL5, RNASE1, HPCAL4, SUSD4, MARCHF4, CCR3, LDAF1, BDKRB2, PTGIS, H2AC6, ALK, RUMY3, DMBT1, ENPP5, GPR68, CCDC33, CRISPLD2, NCF2, AOC1, CASP14,
EFEMP1, VGLL1, SNAI1, DYNC1I1, BARX2, ADRB2, CCDC80, HSPA1A, CDK15, ENPP2, CALM2, SAA2-SAA4, CEP57L1, SLC43A3, IDI1, RHBDL2, SGCD, C12orf75, THEMIS2, SRPX, EXT2, DLX3, PPFIBP2, RRAGC, AIM2,
CHRNA1, PID1, TGFBI, SP8, EPSTI1, RAB6B, HSPA1B, DDIT4, TRIM36, AREG, SRSF4, GBP4, INPP4B, SLC28A3, IL1B, NECTIN4, NOD2, STMN1, HLA-DRA, H2BC4, NLRP3, CYP2J2, CRYBG2, HNRNPA1P33, STAC,
PLAU, TINAGL1, KCNS3, ALPP, PIM1, MTURN, APOL3, RASD2, RFTN1, FAM76A, EPGN, CHN1, MAP7D3, DENND1C, INSIG1, HSPB8, DMBX1, CYRIA, GPR141, ZBED2, KRT79, PDIA4, CCN1, ANXA8, SMG1P7,
ZDHHC8BP, GBP6, ADAM23, IRF6, RTN4RL2, ST3GAL5, F11R, TGM2, SESN2, LDHAP4, RP11-302B13.5, SNX24, RCAN2, ACAA2, FBLN7, GDNF, SRGAP3, KRT4, FRMPD3, ACVR1C, SHOC1, CTD-2105E13.6, MLLT3, ZIC2, MUC16

Gene list: Rb Immunity Downregulating Pd-L1 GSE109724 2
Study: GSE109724
